Organism: Homo sapiens
Source: Enrichr library LINCS L1000 Chem Pert
Set type: genes differentially expressed after treatment with a drug or compound
Resource: https://clue.io/

Up-regulated or higher (49):
- GPM6B (glycoprotein M6B)
- MTUS1 (microtubule associated scaffold protein 1)
- PYCARD (PYD and CARD domain containing)
- TLE1 (TLE family member 1, transcriptional corepressor)
- TRH (thyrotropin releasing hormone)
- CCNG2 (cyclin G2)
- PTEN (phosphatase and tensin homolog)
- CFH (complement factor H)
- NUPR1 (nuclear protein 1, transcriptional regulator)
- DAB2 (DAB adaptor protein 2)
- NHERF1 (NHERF family PDZ scaffold protein 1)
- ABLIM1 (actin binding LIM protein 1)
- TPGS2 (tubulin polyglutamylase complex subunit 2)
- VAV3 (vav guanine nucleotide exchange factor 3)
- CPA3 (carboxypeptidase A3)
- FGFR4 (fibroblast growth factor receptor 4)
- LAMP2 (lysosome associated membrane protein 2)
- CBR3 (carbonyl reductase 3)
- GLUL (glutamate-ammonia ligase)
- GULP1 (GULP PTB domain containing engulfment adaptor 1)
- C1orf54 (chromosome 1 open reading frame 54)
- CLEC2B (C-type lectin domain family 2 member B)
- INSIG1 (insulin induced gene 1)
- SEMA6A (semaphorin 6A)
- NQO2 (N-ribosyldihydronicotinamide:quinone dehydrogenase 2)
- RPS4Y1 (ribosomal protein S4 Y-linked 1)
- GPX3 (glutathione peroxidase 3)
- CYLD (CYLD lysine 63 deubiquitinase)
- GJA1 (gap junction protein alpha 1)
- PAPSS2 (3'-phosphoadenosine 5'-phosphosulfate synthase 2)
- CYP4B1 (cytochrome P450 family 4 subfamily B member 1)
- TSC22D3 (TSC22 domain family member 3)
- CRYAB (crystallin alpha B)
- EFNA1 (ephrin A1)
- LPAR6 (lysophosphatidic acid receptor 6)
- HSPB8 (heat shock protein family B (small) member 8)
- NMU (neuromedin U)
- PRAF2 (PRA1 domain family member 2)
- FGFR3 (fibroblast growth factor receptor 3)
- SULT1C2 (sulfotransferase family 1C member 2)
- WFDC1 (WAP four-disulfide core domain 1)
- GBP2 (guanylate binding protein 2)
- DEPP1 (DEPP autophagy regulator 1)
- OGA (O-GlcNAcase)
- CFB (complement factor B)
- TCTN1 (tectonic family member 1)
- NAT1 (N-acetyltransferase 1)
- HMOX1 (heme oxygenase 1)
- HLA-DQA1 (major histocompatibility complex, class II, DQ alpha 1)

Down-regulated or lower (92):
- FOSL1 (FOS like 1, AP-1 transcription factor subunit)
- SLC43A3 (solute carrier family 43 member 3)
- EGR2 (early growth response 2)
- DUSP7 (dual specificity phosphatase 7)
- FABP5 (fatty acid binding protein 5)
- DUSP4 (dual specificity phosphatase 4)
- PHLDA1 (pleckstrin homology like domain family A member 1)
- MAT2A (methionine adenosyltransferase 2A)
- DUSP2 (dual specificity phosphatase 2)
- NRIP1 (nuclear receptor interacting protein 1)
- SFRP1 (secreted frizzled related protein 1)
- EREG (epiregulin)
- MAFF (MAF bZIP transcription factor F)
- TNC (tenascin C)
- HBEGF (heparin binding EGF like growth factor)
- IER3 (immediate early response 3)
- CD44 (CD44 molecule (IN blood group))
- ARHGEF2 (Rho/Rac guanine nucleotide exchange factor 2)
- PHLDA2 (pleckstrin homology like domain family A member 2)
- GPRC5A (G protein-coupled receptor class C group 5 member A)
- SERPINE1 (serpin family E member 1)
- DKK1 (dickkopf Wnt signaling pathway inhibitor 1)
- FOS (Fos proto-oncogene, AP-1 transcription factor subunit)
- GLS (glutaminase)
- JUNB (JunB proto-oncogene, AP-1 transcription factor subunit)
- CCN1 (cellular communication network factor 1)
- ETS2 (ETS proto-oncogene 2, transcription factor)
- EGR3 (early growth response 3)
- SPRY2 (sprouty RTK signaling antagonist 2)
- RHOH (ras homolog family member H)
- PER2 (period circadian regulator 2)
- SERPINI1 (serpin family I member 1)
- FHL2 (four and a half LIM domains 2)
- PLAUR (plasminogen activator, urokinase receptor)
- DUSP6 (dual specificity phosphatase 6)
- GEM (GTP binding protein overexpressed in skeletal muscle)
- EMP1 (epithelial membrane protein 1)
- F3 (coagulation factor III, tissue factor)
- ITGA6 (integrin subunit alpha 6)
- CD9 (CD9 molecule)
- RRS1 (regulator of ribosome synthesis 1)
- STXBP1 (syntaxin binding protein 1)
- TGFBI (transforming growth factor beta induced)
- SOX11 (SRY-box transcription factor 11)
- ZFP36L1 (ZFP36 like 1 zinc finger CCCH-type)
- SERPINB2 (serpin family B member 2)
- EPHA2 (EPH receptor A2)
- NT5E (5'-nucleotidase ecto)
- IL1A (interleukin 1 alpha)
- HMGA2 (high mobility group AT-hook 2)
- PTPN12 (protein tyrosine phosphatase non-receptor type 12)
- CCN2 (cellular communication network factor 2)
- IFI16 (interferon gamma inducible protein 16)
- ALDH1A3 (aldehyde dehydrogenase 1 family member A3)
- LMNA (lamin A/C)
- CLDN4 (claudin 4)
- NETO2 (neuropilin and tolloid like 2)
- ADORA2B (adenosine A2b receptor)
- XIST (X inactive specific transcript)
- STX1A (syntaxin 1A)
- UAP1 (UDP-N-acetylglucosamine pyrophosphorylase 1)
- MYBL1 (MYB proto-oncogene like 1)
- IER2 (immediate early response 2)
- IL1B (interleukin 1 beta)
- IL6 (interleukin 6)
- BAZ1A (bromodomain adjacent to zinc finger domain 1A)
- CCND1 (cyclin D1)
- MYC (MYC proto-oncogene, bHLH transcription factor)
- BEX1 (brain expressed X-linked 1)
- DUSP5 (dual specificity phosphatase 5)
- EGR1 (early growth response 1)
- PRSS3 (serine protease 3)
- SCG5 (secretogranin V)
- IKZF1 (IKAROS family zinc finger 1)
- LIF (LIF interleukin 6 family cytokine)
- UTP3 (UTP3 small subunit processome component)
- HOXA10 (homeobox A10)
- MLLT11 (MLLT11 transcription factor 7 cofactor)
- TMEM158 (transmembrane protein 158)
- ETV5 (ETS variant transcription factor 5)
- KLF10 (KLF transcription factor 10)
- TIPARP (TCDD inducible poly(ADP-ribose) polymerase)
- GLIPR1 (GLI pathogenesis related 1)
- LPXN (leupaxin)
- SPRY4 (sprouty RTK signaling antagonist 4)
- ADRB2 (adrenoceptor beta 2)
- CDC25A (cell division cycle 25A)
- GNAS (GNAS complex locus)
- EIF4A1 (eukaryotic translation initiation factor 4A1)
- SPRED2 (sprouty related EVH1 domain containing 2)
- SLC20A1 (solute carrier family 20 member 1)
- LDHB (lactate dehydrogenase B)

Gene set: LJP006 MCF10A 3H-WZ-4-145-10
